GSE129370 2 V 3 ETHANOL MOUSE
Mus musculus, Enrichr library RummaGEO DrugPerturbations 2025

Study: GSE129370
Set type: genes differentially expressed after treatment with a drug or compound
Resource: https://rummageo.com/

Up-regulated or higher (861):
6430548M08Rik, Aar2, Aars1, Abcc4, Abce1, Abcf2, Abitram, Ablim3, Acot6, Acox2, Acp2, Acsf3, Acsl4, Actg1, Acvr1b, Ada, Adam15, Adamts1, Adcy1, Adgrv1, Adnp2, Ado, Adora1, Adra2a, Afp,
Aftph, Ahi1, Ajuba, Akap11, Akap12, Aldh18a1, Alkbh1, Alkbh2, Alpl, Ankrd39, Ankrd40, Ankrd46, Anxa9, Ap5b1, Apba2, Apex1, Apoa4, Apold1, App, Areg, Arfip1, Arhgap1, Arhgef2, Arhgef5, Arid3a,
Arl14ep, Armc8, Armcx3, Armcx4, Arpp19, Asap2, Asns, Atf3, Atf4, Atf5, Atf6, Atg4b, Atp2b2, Atp6v0a1, Atp6v1b2, Atp9a, Avpr1a, B4galnt3, B9d2, Bag2, Bag5, Bak1, Bbc3, Bckdk, Bcl11b,
Bcl2l14, Bcl3, Bcl9, Blcap, Blnk, Bloc1s3, Blzf1, Bmp3, Bnip5, Brox, Btbd19, Btg3, Bysl, C1ql4, Ca14, Cables1, Cald1, Calml4, Cap2, Capn2, Casz1, Cbll1, Cbx2, Cc2d1b, Ccdc120,
Ccdc180, Ccdc186, Ccdc43, Ccdc66, Ccdc86, Ccdc91, Ccnc, Ccnl1, Ccser2, Cd109, Cd14, Cd151, Cd9, Cd93, Cda, Cdc27, Cdc42ep1, Cdc42se1, Cdcp1, Cdipt, Cdk7, Cdkn1a, Cdr2l, Cdx4, Cebpg,
Cebpz, Cenpb, Cfap418, Cfap44, Champ1, Chic1, Chka, Chm, Chmp1b, Chrnb1, Chst13, Cidec, Cinp, Ckap4, Clcf1, Clcn5, Cldn1, Cldn2, Cldn4, Clic4, Clint1, Clip2, Cmtr2, Cnot11, Cntn2,
Col13a1, Col4a5, Cpne8, Creb3l1, Creb3l3, Csde1, Csmd1, Csnk1a1, Csnk1e, Csrp1, Ctdp1, Ctns, Ctsl, Ctu2, Cul2, Cul5, Cxadr, Cyb5r1, Cyp26b1, Cyp2u1, Cystm1, Cyyr1, Dact2, Dbn1, Dcakd,
Ddc, Ddit3, Ddx18, Ddx24, Ddx27, Ddx28, Ddx42, Def8, Dennd2b, Desi2, Dhrs13, Dhx32, Dhx34, Diablo, Diaph3, Dnaja3, Dnmt3b, Dnttip2, Dock7, Drc4, Dtx3, Dtx4, Dusp10, Dusp16, Dusp3,
Dusp4, Dusp5, Dusp6, Dusp8, Dync1li1, Dynlt3, E2f3, Ears2, Ebna1bp2, Eef1e1, Eif4g3, Elac2, Elp2, Elp5, Eme2, Epb41, Eprs1, Eps8l2, Ercc8, Ero1a, Esrp2, Etf1, Ethe1, Ets2, Evi5,
Exoc3l4, Exosc1, Exosc10, Exosc9, Ext1, Eya3, Ezh1, F11r, F2r, Fabp4, Fam135a, Fam171a2, Fam187b, Fam20a, Fam78b, Fam81a, Fan1, Fbxo44, Fchsd1, Fem1c, Fhip2b, Fndc3b, Fndc9, Fntb, Fosl2,
Foxe1, Foxn2, Frat1, Fsaf1, Fst, Ftsj3, Fuz, G3bp1, G3bp2, Gadd45a, Gal3st4, Galnt10, Galnt2, Garin5a, Gars1, Gas7, Gata4, Gatad2a, Gcnt4, Gdf15, Gdpgp1, Gfpt1, Gga3, Gjb2, Gjc3,
Gmeb1, Gmfb, Gmnn, Gnai3, Gnl2, Gnl3, Gnl3l, Golph3, Gpat3, Gpatch11, Gpatch2l, Gpr107, Gpr153, Gpr15lg, Gpr39, Gprc5b, Gpx2, Gramd1b, Grid1, Grn, Gsn, Gss, Gtf2e1, Gtf2h3, Gtf2ird1,
Gtpbp2, H1f10, H1f2, H1f4, Haghl, Hapln4, Heatr3, Hhipl2, Hjv, Hmox1, Hnf1b, Hnrnpf, Hopx, Hps4, Hr, Hrk, Hspa4, Hspa4l, Hspb1, Htatip2, Iars1, Icam1, Id4, Ier5, Ifngr2,
Ifrd1, Igf2, Igf2bp1, Igfbp1, Igsf11, Ikbkg, Il17rb, Il4ra, Imp4, Impg2, Inava, Inhbb, Insig2, Insyn2a, Irak1, Irak2, Irf6, Ist1, Itga7, Itm2c, Itpk1, Itsn1, Ivl, Jam2, Jrk,
Jun, Jund, Kat5, Kcp, Kctd15, Kctd18, Kctd20, Kdf1, Kdm4a, Kdm5b, KIAA0930, Kif3b, Kifc3, Klf6, Klhdc4, Klhdc8a, Kpna2, Kpnb1, Krt8, Kti12, L3mbtl3, Laptm4b, Lcmt2, Leprotl1, Lhx4,
Lig3, Lin7b, Litaf, Lmbrd1, Lmna, Lpcat1, Lrfn3, Lrrc14, Lrrc41, Lrrc57, Lrrc8e, Lrrfip1, Lrrfip2, Lsg1, Lsm14a, Ltv1, Ly6d, Lyve1, Lztr1, Fez1, Lzts2, Maff, Mafk, Bap1, Mak16,
Malrd1, Mansc1, Map1s, Map2k4, Map3k14, Map4k4, Map7, Mapk4, Mapk6, Mapk7, Mapkapk2, Mapre1, Mars2, Marveld2, Marveld3, Mast2, Mat2a, Mcam, Mcu, Mdfic, Med21, Mef2a, Mesd, Mettl1, Mettl3,
Mfsd6, Mfsd8, Micu3, Mideas, Mier2, Mindy1, Mknk2, Mkrn2os, Mks1, Mmd2, Mocs3, Moxd1, Mpzl1, Mpzl3, Mrm3, Mrps2, Mrs2, Mrtfa, Mrto4, Msantd4, Msrb3, Msx2, Mtdh, Mthfd2, Mthfsd,
Mtmr6, Mtnr1b, Mtrex, Mxra8, Myadm, Mybbp1a, Myef2, Myh10, Myo1c, Myom3, Myrf, N4bp3, Naa15, Napg, Ncbp1, Ncdn, Nceh1, Nckap1, Ndor1, Nedd9, Nek6, Neto2, Nfkb1, Ngdn, Nicn1,
Nifk, Nip7, Nle1, Nlrp12, Nmral1, Nob1, Noc3l, Noc4l, Nol11, Myc, Nop14, Nop56, Nop58, Nqo1, Nrarp, Nras, Nrip1, Nsf, Nsg1, Nsun3, Nsun5, Nt5c3b, Nt5e, Ntmt1, Nudt18,
Nudt4, Nudt5, Nupr1, Odc1, Olfm1, Or52d1, Orc4, Osgin2, Mia, Otud7b, Oxnad1, Pak1ip1, Pam16, Pars2, Pawr, Pcdhac2, Pck2, Pde12, Pde4b, Pdgfa, Pdlim1, Pdp1, Pelp1, Pes1, Pgam5,
Pggt1b, Pgs1, Phc2, Phf21b, Phf6, Pi4k2a, Pi4k2b, Picalm, Pick1, Pigh, Pigq, Pknox1, Pla2g12a, Plekha1, Plekhh3, Plin2, Plin3, Plk2, Plod1, Plpp1, Plpp7, Poglut1, Polr1e, Polr1f, Polr1g,
Ppan, Ppid, Ppm1b, Ppm1f, Ppp1r15a, Ppp1r21, Ppp1r3f, Prkab2, Prkch, Prkcsh, Prkx, Prom1, Prps1, Prrg4, Prrt4, Prune1, Psat1, Psme3, Ptges, Ptpn23, Ptpru, Pwp1, Pwp2, Pwwp2b, Pycr2,
Qsox2, Rab11fip3, Rab11fip4, Rab36, Rab6a, Rabac1, Rad23b, Rad9b, Radx, Rai14, Ralgapa1, Rangrf, Rarres1, Rasl11a, Rassf1, Rassf3, Rbm45, Rbpms, Rela, Relb, Rell1, Reps1, Rexo2, Rfx4, Rhbdf2,
Rhbg, Rhoq, Rhou, Ric3, Rlim, Rnf11, Rnf144a, Rnf225, Rnf40, Rnmt, Rora, Rpf2, Rpp38, Rps27a, Rps6ka3, Rps6kc1, Rraga, Rrp12, Rrp7a, Rrp8, Rrs1, Rsad1, Rsad2, Rtn4rl1, Rufy2,
Rusc1, Ruvbl2, S100a10, Sack1h, Samd4, Samd4b, Sars1, Scamp5, Sco2, Sdad1, Sec22b, Sema3f, Sema4c, Septin11, Septin7, Serinc2, Serinc5, Serpina12, Serpina7, Sertad4, Sf3a2, Sf3b4, Sftpd, Sgk1, Sgpp1,
Sgsm3, Shtn1, Sike1, Sir2l1, Skic3, Skil, Slc12a4, Slc13a2, Slc16a5, Slc16a6, Slc1a4, Slc20a1, Slc22a15, Slc25a12, Slc25a17, Slc2a1, Slc30a1, Slc35d1, Slc35f6, Slc36a4, Sat2, Slc38a7, Slc3a2, Slc41a1, Slc48a1,
Slc52a2, Slc68a1, Slc7a1, Slu7, Smarcad1, Smyd5, Snrnp35, Snx12, Snx24, Snx33, Snx8, Socs6, Sowahb, Spaca1, Spata24, Spatc1, Spats2, Spred3, Spring1, Spry2, Sptlc2, Sqstm1, Srfbp1, Srm, Srms,
Srsf9, Srxn1, Stam, Stc1, Stk39, Stk40, Ston2, Stt3b, Stx1b, Sugp1, Sulf2, Supt20, Supt7l, Swt1, Synpo, Syt12, Syt14, Tab2, Tacc2, Taf1b, Tagln2, Tanc1, Tardbp, Tbc1d25, Tbcel,
Tbk1, Tbl2, Polk, Tex10, Tex38, Tfcp2l1, Tfe3, Tgm2, Thbd, Thumpd1, Thumpd3, Tjap1, Tjp2, Tlcd3a, Tlcd5, Tlr5, Tm4sf4, Tm9sf4, Tmbim1, Tmem161a, Tmem165, Tmem178, Tmem181a, Tmem185b, Tmem67,
Tmprss2, Tmprss4, Tmprss9, Tnfaip1, Tnfaip2, Tnfrsf12a, Tnfsf18, Tnk2, Tom1, Tom1l2, Tomm20, Tpbgl, Tpm4, Tpra1, Tra2b, Treh, Trib3, Trim2, Trim23, Trim24, Trim27, Trim32, Trip6, Trmt10a, Trmt2a,
Trmt5, Trmt6, Trp53, Trpm6, Trub2, Tsen2, Tshz2, Tspan33, Tspan9, Tspyl1, Ttbk2, Ttc33, Ttyh2, Tuba1a, Tuba1c, Tubb4b, Tubb6, Tuft1, Tunar, Tut1, Tymp, Ubald1, Ube2d2a, Ube2w, Ubiad1,
Ubl3, Ubox5, Unc45a, Usp38, Utp4, Vps18, Vps36, Vps37c, Vps39, Wars1, Wdr33, Wdr43, Wdr73, Wdr74, Wdr75, Wfdc2, Wipi2, Wnk3, Wnt5a, Xpo5, Xrcc4, YAE1, Yap1, Yars1, Ypel2,
Ypel4, Ythdf2, Ywhag, Zbtb10, Zbtb18, Zbtb21, Zbtb4, Zdhhc13, Zfand2a, Zfand5, Zfp202, Zfp207, Zfp316, Zfp322a, Zfp37, Zfp422, Zfp445, Zfp518a, Zfp518b, Zfp655, Zfp672, Zfp746, Zfp770, Zfp90, Zfr,
Zfr2, Zfyve16, Zmpste24, Zmym6, ZNF221, ZNF23, ZNF449, Zpbp2, Zranb2, Zscan21, Zwint

Down-regulated or lower (664):
A1cf A4gnt Aard Abca2 Abcb10 Abcb6 Abcb8 Abcg5 Abhd14b Abtb1 Acad8 Acad9 Acbd5 Acly Aco1 Acot12 Acox3 Acsm3 Actl9 Actn1 Adam17 Adh4 Adh7 Adipor2 Afmid
Aggf1 Ak2 Ak3 Ak4 Akr1d1 Akt2 Alad Alas1 Aldh4a1 Aldh6a1 Alg6 Amdhd2 Amotl2 Ank2 Ankrd28 Ankrd37 Ano2 Anxa11 Ap4m1 Aplf Aqp11 Arhgap19 Arhgap29 Arhgef37 Arid4a
Arl6ip1 Arl6ip4 Arpp21 Arsb Arsk Asah2 Asap3 Asic5 Aspg Aste1 Atad2 Atg14 Atn1 Atp11c Atp13a2 Atxn7l2 Aven Bahcc1 Bbox1 Bcas3 Bckdha Bco2 Bdh1 Bdh2 Bend7
Birc2 Bmf Bnip3l Brca1 Brd9 Brip1 Btbd6 Bud13 Ca8 Cab39l Cabcoco1 Cacng8 Calcoco1 Camsap3 Capn7 Card11 Casp3 Casp9 Cbx1 Ccdc148 Ccdc163 Ccdc57 Ccne1 Ccny Cd320
Cdc14b Cdc42ep4 Cdk2 Cenpk Cep152 Cep43 Cep72 Cep85l Cers6 Cfap20 Cgnl1 Chaf1a Chrac1 Chrne Ciart Ciz1 Clcc1 Clcn2 Clec9a Clk1 Cnot12 Cog4 Col18a1 Col24a1 Cops7b
Coq10b Coro1b Cpped1 Cpt1a Csk Ctbp1 Ctdsp1 Ctf1 Ctnnbip1 Ctsh Cul4a Cwf19l1 Cxcl12 Cyb5b Cyp27a1 Cyp2e1 Cyp46a1 Cyp7b1 D130043K22Rik Dars2 Dbf4 Dcaf17 Dcaf6 Dclk3 Dcps
Ddi2 Ddx23 Ddx46 Ddx5 Decr2 Dhcr24 Dhdh Dhfr Dis3l Dlat Dmac2 Dna2 Dnajc22 Dnase1 Dock4 Dok3 Dpys Dut Dym Ebi3 Echdc1 Echdc2 Ecm1 Ecsit Eef1a1
Eef2 Egln2 Eif2ak1 Eif3f Eif4b Eif4e3 Elovl2 Endog Enpp1 Enpp3 Hlf Epb41l4b Epb41l5 Erap1 Erbb4 Erg28 Ergic2 Ergic3 Etaa1 F13b F9 Fa2h Faah Fads1 Fads2 Fam151b
Fam72a Fap Fasn Fastkd1 Fbxl20 Fbxo7 Fchsd2 Fcrl5 Fdft1 Fmo1 Fmo2 Foxo3 Foxo4 Frem3 Fxn Fxr1 Rufy3 Fzd4 Gamt Gan Ganc Gdi2 Gle1 Gmnn Gnb2
Gne Gon7 Gpam Gpbp1l1 Gpd1l Gpr155 Gpr68 Gramd1a Grb7 Grem2 Grsf1 Gtf3a Gys2 H2ac19 H2az2 H6pd Hao1 Haus4 Hcls1 Hectd3 Herc3 Hgfac Hhip Hmgcr Hmgcs1
Hnmt Homer2 Hook2 Hp1bp3 Hpgd Hpn Hsf4 Htr2a Idh1 Idi1 Ido2 Igsf5 Il15ra Il31ra Il6ra Ing1 Inhbc Inmt Insig1 Ip6k2 Iqsec2 Irf7 Isoc1 Iws1 Kansl1
Kansl1l Kat2b Kcna2 Kcnk5 Kcnn2 Kctd2 Kif16b Mpp1 Klf1 Klf13 Klhl13 Klrg2 Kmt5a L2hgdh L3hypdh Ldah Ldb1 Lig1 Lipa Lipg Lmbrd2 Lrit1 Lrit2 Lrp4 Lrrc4
Lrtm3 Lsm6 LTO1 Luc7l3 Maco1 Madd Man2c1 Map2k3 Map2k5 Mapre2 Marchf8 Mast3 Mbd3 Mboat7 Mbtd1 Mc3r Mcc Mcoln1 Med16 Mepce Mgam Mgat5 Mia2 Mindy2 Mindy4
Mip Mis18bp1 Mmab Mme Mmut Mob3c Mospd2 Mospd3 Mov10 Mpp2 Mpp4 Mpzl2 Mro Mroh2a Mrpl48 Mms19 Ms4a14 Msh2 Mthfs Mtr Mtus1 Myorg Naa35 Naa60 Nadk2
Nadsyn1 Nampt Narf Ncam2 Ncapd3 Ncbp2as2 Nckap5 Ndfip1 Ndfip2 Ndrg2 Nectin3 Nek1 Nfib Ngef Nhlrc2 Nln Nlrp6 Nmrk1 Nop53 Nox4 Npr2 Nr1i3 Hrg Nrn1 Nsg2
Nsun4 Nudcd3 Nudt12 Nudt6 Nup133 Nup62 Nxpe2 Nxt2 Oard1 Ociad2 Ogfrl1 Olfm3 Opa3 Oxld1 Oxr1 P2ry1 Padi3 Pafah1b3 Pank2 Pank4 Paox Papss2 Paqr9 Pbx2 pc
Pcbp2 Pcmtd1 Pcolce2 Pcsk4 Pcsk9 Pcyox1 Pcyt1a Pcyt2 Pdcd7 Pde3b Pde4c Pdk2 Pdlim5 Pdxk Pdzk1 Pex6 Pex7 Pfkfb1 Pgbd1 Pgghg Pgr Phaf1 Phka2 Phlda1 Phtf1
Phtf2 Pias2 Pigo Pigr Pigx Pih1d1 Pik3r2 Pink1 Plag1 Pld6 Plekhg3 Plk5 Pmf1 Pnma8c Pnpla3 Poc1b Pold2 Rbp7 Polr3g Polr3gl Ppm1n Ppp1r10 Ppp1r3g Ppp2r3a Ppp2r5a
Ppp2r5d Ppp3cb Prdx5 Primpol Prkacb Prkd3 Proc Prodh2 Pros1 Proz Prpsap1 Prr16 Prr36 Pstpip2 Pth1r Ptov1 Ptprd Purg Rab43 Rab5b Rabep2 Ralgps2 Ranbp3l Rasal2 Rassf7
Rbfox2 Rbl2 Rbm33 Rbm47 Rdm1 Rfc5 Rgr Rilp Rmnd1 Rnase4 Rnaseh2a Rnaseh2b Rnf13 Rnf152 Rnf167 Rnf169 Rnf19b Rnpepl1 Rorc Rpp21 Rrm2b Rsrc1 Rtf1 Rufy4 Rwdd2a
Rxra S1pr1 Sardh Scarb1 Scarf1 Scnn1a Sdc4 Sdha Sec31b Selenoo Sema6b Sephs1 Sfpq Sgcg Sh2d4a Sh3glb2 Shf Shld1 Shmt1 Shmt2 Siah2 Sigirr Sirt3 Sirt7 Slbp
Slc12a7 Slc12a9 Slc15a4 Slc16a2 Slc16a7 Slc17a2 Slc25a19 Slc25a23 Slc25a32 Slc25a38 Slc27a5 Slc29a1 Slc35a3 Slc35a5 Slc39a2 Slc44a3 Slc46a3 Slc5a6 Slc6a16 Slc8b1 SLCO1B3 Slco4a1 Smarcd2 Smc2 Smc4
Smg6 Smim1 Sms Snrk Sntg2 Sox6 Spag7 Sprn Srbd1 Srgap3 Ssbp3 Ssh2 Stard4 Stard7 Stau1 Stk11 Stk35 Stk38 Strn Sucnr1 Suds3 Sult1b1 Suv39h1 Syde2 Syngr2
Sypl2 Tapbp Tapt1 Tarbp2 Tbata Tbc1d13 Tcea3 Tdrd7 Tecr Tef Tent5a Tesk2 Tfr2 Tgds Thap11 Thap4 Tk1 Tlcd1 Tle4 Tmbim6 Tmed1 Tmem170b Tmem184c Tmem25 Tmem267
Tmem276 Tmem39b Tmem63b Tmprss6 Tmtc2 Tnfaip8l1 Tnfrsf1b Tom1l2 Tpst1 Traf4 Trak1 Trim65 Tro Tsc2 Tsc22d3 Tspan12 Tspan14 Ttc39c Ttc7b Tyr Tzmp1 Ube2h Ube2r2 Ubtd1 Uevld
Umad1 Unc119 Upf3b Upp2 Usf2 Usp2 Vcf2 Vegfb Vipr1 Vps51 Vps54 Vps9d1 Vtn Vwce Wdcp Wdfy2 Wdr38 Wdr6 Wdr62 Wdr76 Wdr93 Wrn Xylb Zbtb12 Zbtb17
Zbtb44 Zbtb48 Zdhhc19 Zdhhc23 Zfand4 Zfp277 Zfp523 Zfp524 Zfp579 Zkscan17 Znrf1 Znrf2 Zpr1
